Organism: Homo sapiens
Source: Harmonizome dataset LINCS L1000 CMAP Signatures of Differentially Expressed Genes for Small Molecules
Set type: small molecule perturbation
Association: gene-small molecule associations by differential expression of gene following small molecule perturbation
Measurement: gene expression by L1000 assay

Increased expression (25):
- ACSL3 (acyl-CoA synthetase long chain family member 3)
- CCL2 (C-C motif chemokine ligand 2)
- CYP1B1 (cytochrome P450 family 1 subfamily B member 1)
- CYP51A1 (cytochrome P450 family 51 subfamily A member 1)
- DHCR24 (24-dehydrocholesterol reductase)
- FADS1 (fatty acid desaturase 1)
- FDFT1 (farnesyl-diphosphate farnesyltransferase 1)
- GAS1 (growth arrest specific 1)
- HMGCR (3-hydroxy-3-methylglutaryl-CoA reductase)
- HMGCS1 (3-hydroxy-3-methylglutaryl-CoA synthase 1)
- IDI1 (isopentenyl-diphosphate delta isomerase 1)
- INSIG1 (insulin induced gene 1)
- LBH (LBH regulator of Wnt signaling pathway)
- LDLR (low density lipoprotein receptor)
- LIMCH1 (LIM and calponin homology domains 1)
- MSMO1 (methylsterol monooxygenase 1)
- NFIB (nuclear factor I B)
- NRN1 (neuritin 1)
- NSDHL (NAD(P) dependent 3-beta-hydroxysteroid dehydrogenase NSDHL)
- OAS1 (2'-5'-oligoadenylate synthetase 1)
- SCD (stearoyl-CoA desaturase)
- SQLE (squalene epoxidase)
- TBC1D9 (TBC1 domain family member 9)
- TCEAL9 (transcription elongation factor A like 9)
- UGCG (UDP-glucose ceramide glucosyltransferase)

Decreased expression (8):
- 1060P11.3
- BZW2 (basic leucine zipper and W2 domains 2)
- CD74 (CD74 molecule)
- CDK6 (cyclin dependent kinase 6)
- FABP6 (fatty acid binding protein 6)
- FBXL12 (F-box and leucine rich repeat protein 12)
- FCGBP (Fc gamma binding protein)
- TKTL1 (transketolase like 1)

Set: BRD-K20492338_2-(2-amino-1H-benzo[d]imidazol-1-yl)-N-benzylquinazolin-4-amine KUC108873N_VCAP_6.0_h_10.0_um
